Set: PAK1 knockdown 96h HEPG2
Species: Homo sapiens
Database: Enrichr library L1000 Kinase and GPCR Perturbations
Set type: genes differentially expressed after knockdown, knockout, mutation or overexpression of the named gene
Resource: https://clue.io/

Up-regulated or higher (300):
C1orf21, PSG4, SPATA2, PLAC4, NUP214, ADAMDEC1, TMEM40, LATS1, ZNF287, PREPL, ACP2, WRAP53, HIF3A, CYRIB, TNFSF18, ARHGEF9, CDK5RAP3, WSCD2, MUC7, CDC42EP1, PRKAR2A, PKN2, PROC, RBM10, MAN1B1,
ELAC1, SNRNP25, COX7A1, LENEP, ATAT1, MX2, PTGFR, GATB, FABP2, AKT2, ATG14, MCM4, SCRG1, CHD4, INPP5E, IFT38, GADD45A, LOC100294145, NAA35, POLD1, PPP2R2B, SDHAF1, FGD1, CBX8, PER3,
ZNF292, GRM8, SRGAP3, SLIT3, SLC12A6, COASY, CDH3, SPTBN5, TFCP2, ELP6, RPGR, TIAL1, RSL24D1, SYBU, RIPOR2, PRKX, ACAD8, LY6G6E, SECISBP2L, ZNF385D, ALG12, ERH, ING4, DRC4, PSMB9,
MRPS12, OSGEP, CES3, TOX4, XPNPEP3, PPP4R3A, ADAM22, ATP5PO, TSHZ2, FEM1C, TYK2, NDUFS3, GCKR, GP6, REPS1, MAFF, LIPA, MYF5, MAPKAPK5-AS1, G3BP1, EPPIN, SHC3, SPTSSA, ARPC2, RBM4B,
ZNF529, MRPS11, CNR2, APC2, RIT2, NCAPH2, C6, NFATC2IP, C1RL, FZD9, ABCA4, RANBP17, WDR74, MTSS2, FUT3, LIMS2, RAB30, NR2C2, ATP1A2, N4BP2L2-IT2, P2RX2, RPS3A, CD33, CXXC4, TMSB4Y,
ZFAND6, PRPH2, ITPK1, UFL1, ZNF224, NFKB2, TARS2, CUX2, PART1, IZUMO4, NMT2, BRINP2, ZKSCAN5, ZC3H14, PSMA6, DTNA, WNT7A, MDM2, PRKCE, SUZ12P1, TBC1D19, ZNF211, PKNOX2, KCTD9, SIX2,
OR7A5, SLCO1C1, NINJ1, P4HB, ZNF669, RPP30, ID2B, LCMT2, MMACHC, WNT5A, HPS1, HEATR6, CLCN5, PSME2, REV1, TTC33, MATN1, NGDN, BET1L, MAP2, TOX, CANT1, CDC37, MCF2L-AS1, PHAF1,
KAT6B, RMC1, EPB41L5, LRRC40, PRAMEF10, RPS23, JMJD6, MIER2, KHDRBS2, KIF25, TRIT1, FGF23, EPHA5, RUVBL2, KLHL28, PISD, GTF3C3, NFATC1, PRPSAP1, CYP27A1, DUX4L8, CD209, ALKBH1, NPAS3, CHAT,
OR10H1, MYT1, TRAPPC9, FAM131A, ELSPBP1, MAPK8, RGS7, ACKR5, MKRN3, UCN, RLBP1, ZNF263, TMEM212, TUBA8, FBL, MST1L, DUSP2, CAMTA1, OR6A2, CDH10, NPY2R, KAT8, ZNF576, RGS20, IQSEC3,
ANGEL1, AUP1, TRAPPC6A, RNF19B, ESRRG, TMT1A, SDC2, RRN3P1, FAM182B, TOR3A, TAAR5, KIFC1, GPR3, POFUT2, PDPR, UBA2, PLA2G10, VPS33A, SLC38A3, EFR3B, ATG10, STIMATE, NLGN4X, WDR91, REG3A,
C11orf71, TMX2, PRX, HSF2, TRIP11, CXCR5, RAB33B, CACNG3, BRAP, ZNF460, SIVA1, ASCL3, MASP1, ARHGEF26, CUL9, ZFPL1, NOX1, RDH14, GTF2B, SLCO1B1, PPP1R11, PHC3, LCT, TRIM52, ZNF223,
ZNF235, SPOCK2, MRPL4, KLHL12, DERA, EIF2AK2, RIGI, SPIDR, ANAPC2, MRPL39, H2BC14, TBR1, CREB3, HS3ST3B1, KCNE2, TIMM17A, TMEM53, DNAI2, SH3BP4, RAB26, MIR600HG, KLHL18, BAIAP3, NF1, NFRKB

Down-regulated or lower (300):
ABCC10, ABCF3, ADAM10, ADAMTS13, AFF1, AHSP, AIRE, ALG3, ANK1, ANKH, ANTXR1, APOD, ARFRP1, ARHGAP11A, ARHGEF11, ARL5A, ARMC8, ATXN7L1, AZI2, BAHD1, BBC3, BBLN, BICDL1, BIN1, BLVRA,
BRCC3, BSCL2, BTBD2, C1orf50, C1QL1, C6orf47, CBL, CBX6, CCN2, CD28, CD3D, CDHR1, CDK10, CDK5R2, CDKN2A-AS1, CDR2L, CEMIP2, CEP131, CFAP74, CHFR, CHPF2, CHRNG, CIAPIN1, CLCC1, CLTB,
CLTC, COG2, CRYZ, CSNK1G1, CTSD, DCHS2, DGKQ, DGKZ, DKFZP434C153, DMTF1, DNAAF1, DNM2, DOCK5, DPP4, DYNC1I2, E2F8, EIF3F, ELAVL3, ELL, ELP1, ENG, EPHA3, EPN1, ERO1A, FAAH,
FAM120A, FAM168A, FANCA, FAT1, FBXO41, FCAR, FER1L4, FGF3, FGF6, FLOT1, FLT3, FOXN3-AS2, FPR1, FPR2, FXR1, GALNT7, GARS1, GCM1, GID4, GIPR, GJB3, GLP1R, GLP2R, GLRX, GMPPB,
GNAS, GNE, GP1BB, GPR17, GPR45, GPR52, GRIN2C, GSDMD, GYS1, HAP1, HBQ1, HGD, HGH1, HOXD13, HPS4, HSPA8, IGF1R, IGHG1, IGSF1, IL22, IL36R, IMPDH1, INCENP, ING3, INPP1,
ITGB5, JAG1, KCNA2, KCNA3, KCNK7, KCNN1, KCTD17, KIF5B, KIR2DS1, KLC2, KPLCE, KRT23, KRT35, KRT36, KRT37, KRTAP5-9, KSR1, LARP4B, LCN1, LEFTY2, LEPROT, LILRA6, LIN7B, LIPT1, LMX1B,
LOC100129648, LOC282997, LSM14A, LUC7L2, LUZP1, LUZP2, LXN, MAP1LC3B, MAP2K3, MAP2K4, MAP3K12, MAP3K5, MAP7D3, MAT2A, MBD3, MDH2, MED22, MEPCE, MPL, MPST, MPV17, MRC2, MTHFSD, MTNR1A, MTNR1B,
MTO1, MYH15, NDST1, NDUFB4, NEUROG3, NIN, NRF1, NSFL1C, NTSR1, NUP188, NUS1P3, OLAH, OR1A1, OTOF, P3H4, P4HA1, PACS1, PAK2, PAOX, PAPOLA, PARP1, PAX7, PAX8, PDCL, PDLIM5,
PES1, PFKFB4, PHLDB1, PIGT, PIK3CB, PKNOX1, PKP3, PLD1, PLOD3, POLD3, POLG, POLR1E, POLR2J, PRDM5, PREX2, PSMD2, PTEN, PTGDS, PTPN12, PWP2, PXDN, PYGL, QPCTL, RAB11FIP5, RABL3,
RBMXL2, RBP3, RCE1, RETREG2, REX1BD, RND2, RNF128, RNF2, RPL21, RPL31, RRP1, RRP9, RWDD3, RXYLT1, S100A13, SCAF11, SCN1B, SEC14L5, SEMA3C, SEPTIN4, SERBP1, SERP1, SLC15A1, SLC18A1, SLC19A1,
SLC38A6, SNHG32, SNIP1, SNTA1, SOCS3, SPATA31C2, SPR, SQSTM1, SSH1, SSH3, STK25, STMN1, TAF13, TBX21, TEAD4, TEX10, TK2, TLR6, TM2D1, TMA16, TMEM109, TNK2, TPP1, TPSD1, TRIM8,
TTTY14, TUBGCP2, UBE2A, UBE3C, UBXN6, VAT1, VCAN, VCX2, VPS13D, WDR37, WDR55, WNT2B, XYLT2, YARS2, YES1, YIF1B, ZBTB20, ZCCHC14, ZNF174, ZNF207, ZNF358, ZNF37BP, ZNF467, ZNF586, ZNF764
